Set: BRD-K13390322_AT-7519_LNCAP_3_h_1.11_um
Species: Homo sapiens
Database: Harmonizome dataset LINCS L1000 CMAP Signatures of Differentially Expressed Genes for Small Molecules
Set type: small molecule perturbation
Association: gene-small molecule associations by differential expression of gene following small molecule perturbation
Measurement: gene expression by L1000 assay

Increased expression (48):
CSTA, NTS, GK, EIF2S3, SERPINE2, MAGEA6, MAN1A1, S100A7, MAOB, SLC39A8, ERAP1, KMO, PIP, FOSB, LTBP1, VWA5A, TMEM45A, RBKS, 1060P11.3, ABCG1, TPM4, KCNMA1, SGCB, CYB5A, CHI3L2,
COL1A2, P3H2, CD59, COL6A3, PIR, PAPSS1, TFRC, AEBP1, LTA4H, SFRP1, FST, NLGN4X, SLC26A2, MAGEA3, PRKAR2B, CEACAM1, ST6GALNAC2, CP, SLC27A2, GPM6A, NEBL, S100A8, SLC12A2

Decreased expression (74):
- ABL1 (ABL proto-oncogene 1, non-receptor tyrosine kinase)
- ACKR3 (atypical chemokine receptor 3)
- AMOTL2 (angiomotin like 2)
- AURKA (aurora kinase A)
- AUTS2 (activator of transcription and developmental regulator AUTS2)
- BAG3 (BAG cochaperone 3)
- BAMBI (BMP and activin membrane bound inhibitor)
- BASP1 (brain abundant membrane attached signal protein 1)
- CASP10 (caspase 10)
- CCNE2 (cyclin E2)
- CCNG2 (cyclin G2)
- CD24 (CD24 molecule)
- CDC25A (cell division cycle 25A)
- CDCA4 (cell division cycle associated 4)
- CDK5R1 (cyclin dependent kinase 5 regulatory subunit 1)
- CDKN1B (cyclin dependent kinase inhibitor 1B)
- CEBPA (CCAAT enhancer binding protein alpha)
- CEBPB (CCAAT enhancer binding protein beta)
- CSNK1E (casein kinase 1 epsilon)
- CXCL14 (C-X-C motif chemokine ligand 14)
- CYP1B1 (cytochrome P450 family 1 subfamily B member 1)
- DDIT4 (DNA damage inducible transcript 4)
- DKK1 (dickkopf Wnt signaling pathway inhibitor 1)
- DNAJB1 (DnaJ heat shock protein family (Hsp40) member B1)
- DPT (dermatopontin)
- DYRK2 (dual specificity tyrosine phosphorylation regulated kinase 2)
- EFNA1 (ephrin A1)
- EIF5 (eukaryotic translation initiation factor 5)
- FOXJ3 (forkhead box J3)
- GADD45A (growth arrest and DNA damage inducible alpha)
- GATA2 (GATA binding protein 2)
- GEM (GTP binding protein overexpressed in skeletal muscle)
- GRB10 (growth factor receptor bound protein 10)
- HERPUD1 (homocysteine inducible ER protein with ubiquitin like domain 1)
- IER5 (immediate early response 5)
- KAT6A (lysine acetyltransferase 6A)
- KHDC4 (KH domain containing 4, pre-mRNA splicing factor)
- KLF4 (KLF transcription factor 4)
- LIPT1 (lipoyltransferase 1)
- LRIF1 (ligand dependent nuclear receptor interacting factor 1)
- MAFB (MAF bZIP transcription factor B)
- MARCKS (myristoylated alanine rich protein kinase C substrate)
- MAT2A (methionine adenosyltransferase 2A)
- MCL1 (MCL1 apoptosis regulator, BCL2 family member)
- MED17 (mediator complex subunit 17)
- MYC (MYC proto-oncogene, bHLH transcription factor)
- N4BP2L2 (NEDD4 binding protein 2 like 2)
- NET1 (neuroepithelial cell transforming 1)
- NFIL3 (nuclear factor, interleukin 3 regulated)
- NOTCH2NLA (notch 2 N-terminal like A)
- NRIP1 (nuclear receptor interacting protein 1)
- NUP62 (nucleoporin 62)
- OLFM4 (olfactomedin 4)
- PMAIP1 (phorbol-12-myristate-13-acetate-induced protein 1)
- RAE1 (ribonucleic acid export 1)
- RHOB (ras homolog family member B)
- RNASE1 (ribonuclease A family member 1, pancreatic)
- SERTAD2 (SERTA domain containing 2)
- SESN1 (sestrin 1)
- SMAD7 (SMAD family member 7)
- SUV39H1 (SUV39H1 histone lysine methyltransferase)
- TBP (TATA-box binding protein)
- TFAP2C (transcription factor AP-2 gamma)
- TIMM9 (translocase of inner mitochondrial membrane 9)
- TIPARP (TCDD inducible poly(ADP-ribose) polymerase)
- TSC22D3 (TSC22 domain family member 3)
- TXNDC9 (thioredoxin domain containing 9)
- UGCG (UDP-glucose ceramide glucosyltransferase)
- VGLL4 (vestigial like family member 4)
- WEE1 (WEE1 G2 checkpoint kinase)
- ZFP36L1 (ZFP36 like 1 zinc finger CCCH-type)
- ZFP36L2 (ZFP36 like 2 zinc finger CCCH-type)
- ZMIZ1 (zinc finger MIZ-type containing 1)
- ZNF217 (zinc finger protein 217)
